# CPC005 MCF7 6H-indirubin-3-oxime-10.0

Organism: Homo sapiens
Source: Enrichr library LINCS L1000 Chem Pert
Set type: genes differentially expressed after treatment with a drug or compound
Resource: https://clue.io/

Up-regulated or higher (20):
- AKAP13 (A-kinase anchoring protein 13)
- AMDHD2 (amidohydrolase domain containing 2)
- APBB2 (amyloid beta precursor protein binding family B member 2)
- ASRGL1 (asparaginase and isoaspartyl peptidase 1)
- BTF3P11 (basic transcription factor 3 pseudogene 11)
- CRB1 (crumbs cell polarity complex component 1)
- DHRS9 (dehydrogenase/reductase 9)
- DKC1 (dyskerin pseudouridine synthase 1)
- ECD (ecdysoneless cell cycle regulator)
- ETV5 (ETS variant transcription factor 5)
- FADS1 (fatty acid desaturase 1)
- GAPDH (glyceraldehyde-3-phosphate dehydrogenase)
- ITCH (itchy E3 ubiquitin protein ligase)
- KCNK5 (potassium two pore domain channel subfamily K member 5)
- KDR (kinase insert domain receptor)
- MCOLN1 (mucolipin TRP cation channel 1)
- MLLT11 (MLLT11 transcription factor 7 cofactor)
- PARP2 (poly(ADP-ribose) polymerase 2)
- PTPRO (protein tyrosine phosphatase receptor type O)
- SSBP2 (single stranded DNA binding protein 2)

Down-regulated or lower (9):
NPAS2, TAF6, ITGA2B, ANKRD10, FGFR3, BTN3A3, ADGRL4, PKP3, DOP1A
